Organism: Homo sapiens
Source: Enrichr library LINCS L1000 Chem Pert
Set type: genes differentially expressed after treatment with a drug or compound
Resource: https://clue.io/

Up-regulated or higher (120):
ABCA5, ABR, ACO2, ACSF2, ADAM20, ADGRE5, ADH5, ADRA2A, ADRA2B, AKR1C2, ARHGAP33, ARID3B, ARID5B, ARIH1, ARSD, ASRGL1, BBS9, BCL10, BCR, BEX4, BMP3, C5, CACNG4, CACNG5, CALM1,
CALU, CAPG, CAPN10, CARMIL1, CASKIN2, CBLL1, CCHCR1, CCL25, CD33, CDADC1, CDC14A, CDX1, CFH, CLCNKB, CLEC7A, CTSL, CXCL9, DNMT3L, DPF2, DSC3, DSG2, EAF2, EDA, EDN2, EIF5A,
EMC7, FERRY3, FOSL1, FOXF1, FTSJ1, GABBR2, GABRB3, GUF1, HAVCR1, HBB, HIGD2A, HSD17B11, HTR2C, HTR5A, IFT122, IL15, IL22RA1, ITGA5, ITGA6, JPT2, KCNH6, KDM4B, KDR, KIF15, L1CAM,
LOC257152, LSM14A, MARS1, MGRN1, MTERF3, NCR3, NPHP4, NPM1, NPM3, NRF1, PDGFRA, PHKB, PPFIBP2, PPIA, PRKAG2, PTN, PTPRO, RAB11FIP2, RAP1GAP, RBM15B, RGS9, SKP1, SMC1A, SMYD3, SYK,
TAOK2, TAX1BP1, TBC1D1, TCERG1, TM4SF1, TNPO2, TRAM2, UBR7, UQCRFS1, VWA7, WASHC3, XPNPEP2, ZNF768, ZNF783, ZNF787, ZNF79, ZNHIT2, ZNHIT3, ZNHIT6, ZWILCH

Down-regulated or lower (76):
- ABHD2 (abhydrolase domain containing 2, acylglycerol lipase)
- ACKR1 (atypical chemokine receptor 1 (Duffy blood group))
- ACOT7 (acyl-CoA thioesterase 7)
- ADAM3A (ADAM metallopeptidase domain 3A (pseudogene))
- ADAP1 (ArfGAP with dual PH domains 1)
- ADCY1 (adenylate cyclase 1)
- ALDOA (aldolase, fructose-bisphosphate A)
- AP2S1 (adaptor related protein complex 2 subunit sigma 1)
- ASPH (aspartate beta-hydroxylase)
- ATP6V1D (ATPase H+ transporting V1 subunit D)
- B4GALT1 (beta-1,4-galactosyltransferase 1)
- BACE2 (beta-secretase 2)
- BCAT2 (branched chain amino acid transaminase 2)
- BMAL1 (basic helix-loop-helix ARNT like 1)
- BRAP (BRCA1 associated protein)
- BTC (betacellulin)
- C2 (complement C2)
- C6orf62 (chromosome 6 open reading frame 62)
- CALCB (calcitonin related polypeptide beta)
- CANT1 (calcium activated nucleotidase 1)
- CAPNS1 (calpain small subunit 1)
- CD40 (CD40 molecule)
- CD86 (CD86 molecule)
- CEP290 (centrosomal protein 290)
- CLSTN1 (calsyntenin 1)
- COMT (catechol-O-methyltransferase)
- COX7C (cytochrome c oxidase subunit 7C)
- CPA2 (carboxypeptidase A2)
- CRYBB1 (crystallin beta B1)
- CSF2RA (colony stimulating factor 2 receptor subunit alpha)
- DAG1 (dystroglycan 1)
- DCLK2 (doublecortin like kinase 2)
- DNM1 (dynamin 1)
- DUSP1 (dual specificity phosphatase 1)
- ECHDC1 (ethylmalonyl-CoA decarboxylase 1)
- EEF1G (eukaryotic translation elongation factor 1 gamma)
- EML3 (EMAP like 3)
- FKBP4 (FKBP prolyl isomerase 4)
- FOXG1 (forkhead box G1)
- GABRR2 (gamma-aminobutyric acid type A receptor subunit rho2)
- GBE1 (1,4-alpha-glucan branching enzyme 1)
- GGA1 (golgi associated, gamma adaptin ear containing, ARF binding protein 1)
- GYG2 (glycogenin 2)
- HADHA (hydroxyacyl-CoA dehydrogenase trifunctional multienzyme complex subunit alpha)
- HCG4B (HLA complex group 4B)
- HDAC6 (histone deacetylase 6)
- HMG20B (high mobility group 20B)
- HMGCS1 (3-hydroxy-3-methylglutaryl-CoA synthase 1)
- HNRNPH2 (heterogeneous nuclear ribonucleoprotein H2)
- HNRNPH3 (heterogeneous nuclear ribonucleoprotein H3)
- HOXD11 (homeobox D11)
- HRK (harakiri, BCL2 interacting protein)
- IFRD2 (interferon related developmental regulator 2)
- IFT74 (intraflagellar transport 74)
- IL16 (interleukin 16)
- IMPG1 (interphotoreceptor matrix proteoglycan 1)
- KPNA6 (karyopherin subunit alpha 6)
- KRT84 (keratin 84)
- LINC01565 (long independently transcribed non-coding RNA 1565)
- LMF2 (lipase maturation factor 2)
- MEAK7 (MTOR associated protein MEAK7)
- OGFOD2 (2-oxoglutarate and iron dependent oxygenase domain containing 2)
- PAK6 (p21 (RAC1) activated kinase 6)
- PLXNA1 (plexin A1)
- RBM6 (RNA binding motif protein 6)
- RETREG2 (reticulophagy regulator family member 2)
- RFPL2 (ret finger protein like 2)
- SCAND1 (SCAN domain containing 1)
- SLC35F2 (solute carrier family 35 member F2)
- SLC39A4 (solute carrier family 39 member 4)
- SQOR (sulfide quinone oxidoreductase)
- TRPV6 (transient receptor potential cation channel subfamily V member 6)
- YWHAE (tyrosine 3-monooxygenase/tryptophan 5-monooxygenase activation protein epsilon)
- ZNF821 (zinc finger protein 821)
- ZNF83 (zinc finger protein 83)
- ZNF862 (zinc finger protein 862)

Gene list: CPC006 LOVO 6H-ursolic acid-70.07
